estradiol-2653
Homo sapiens, Harmonizome dataset CMAP Signatures of Differentially Expressed Genes for Small Molecules

Set type: small molecule perturbation
Association: gene-small molecule associations by differential expression of gene following small molecule perturbation
Measurement: gene expression by microarray

Increased expression (99):
- A1CF (APOBEC1 complementation factor)
- AAK1 (AP2 associated kinase 1)
- ABCC3 (ATP binding cassette subfamily C member 3)
- ABHD2 (abhydrolase domain containing 2, acylglycerol lipase)
- ALDH3A1 (aldehyde dehydrogenase 3 family member A1)
- ANXA2P3 (annexin A2 pseudogene 3)
- APLP2 (amyloid beta precursor like protein 2)
- AREG (amphiregulin)
- ARFGEF1 (ARF guanine nucleotide exchange factor 1)
- ARHGEF26 (Rho guanine nucleotide exchange factor 26)
- BHLHE40 (basic helix-loop-helix family member e40)
- BRCA2 (BRCA2 DNA repair associated)
- C3 (complement C3)
- CA4 (carbonic anhydrase 4)
- CD70 (CD70 molecule)
- CEBPG (CCAAT enhancer binding protein gamma)
- CHRM3 (cholinergic receptor muscarinic 3)
- DLGAP4 (DLG associated protein 4)
- DNAJB12 (DnaJ heat shock protein family (Hsp40) member B12)
- DNMBP (dynamin binding protein)
- DOK1 (docking protein 1)
- DUSP2 (dual specificity phosphatase 2)
- EGR3 (early growth response 3)
- EIF5B (eukaryotic translation initiation factor 5B)
- ELF2 (E74 like ETS transcription factor 2)
- FAM76A (family with sequence similarity 76 member A)
- FBXO21 (F-box protein 21)
- FOXG1 (forkhead box G1)
- FXR2 (FMR1 autosomal homolog 2)
- GLP1R (glucagon like peptide 1 receptor)
- HOXC8 (homeobox C8)
- HR (HR lysine demethylase and nuclear receptor corepressor)
- IGHG1 (immunoglobulin heavy constant gamma 1 (G1m marker))
- IQSEC2 (IQ motif and Sec7 domain ArfGEF 2)
- KCNJ5 (potassium inwardly rectifying channel subfamily J member 5)
- LAMP3 (lysosome associated membrane protein 3)
- LRCH4 (leucine rich repeats and calponin homology domain containing 4)
- LRP6 (LDL receptor related protein 6)
- LSM4 (LSM4 homolog, U6 small nuclear RNA and mRNA degradation associated)
- MAFF (MAF bZIP transcription factor F)
- MAP3K1 (mitogen-activated protein kinase kinase kinase 1)
- MBIP (MAP3K12 binding inhibitory protein 1)
- MED28 (mediator complex subunit 28)
- MID2 (midline 2)
- MITF (melanocyte inducing transcription factor)
- MOCS1 (molybdenum cofactor synthesis 1)
- MRTFA (myocardin related transcription factor A)
- MTM1 (myotubularin 1)
- MYBL1 (MYB proto-oncogene like 1)
- NBL1 (NBL1, DAN family BMP antagonist)
- NCALD (neurocalcin delta)
- NCS1 (neuronal calcium sensor 1)
- NOL12 (nucleolar protein 12)
- NOP16 (NOP16 nucleolar protein)
- NR2C1 (nuclear receptor subfamily 2 group C member 1)
- PDHA2 (pyruvate dehydrogenase E1 subunit alpha 2)
- PER1 (period circadian regulator 1)
- PIK3CD (phosphatidylinositol-4,5-bisphosphate 3-kinase catalytic subunit delta)
- PIM2 (Pim-2 proto-oncogene, serine/threonine kinase)
- PMAIP1 (phorbol-12-myristate-13-acetate-induced protein 1)
- POU2F2 (POU class 2 homeobox 2)
- PPM1F (protein phosphatase, Mg2+/Mn2+ dependent 1F)
- PPP5C (protein phosphatase 5 catalytic subunit)
- PRELID3A (PRELI domain containing 3A)
- PRKCI (protein kinase C iota)
- PSPH (phosphoserine phosphatase)
- PTGDS (prostaglandin D2 synthase)
- RBPJ (recombination signal binding protein for immunoglobulin kappa J region)
- RELB (RELB proto-oncogene, NF-kB subunit)
- RHOQ (ras homolog family member Q)
- RNGTT (RNA guanylyltransferase and 5'-phosphatase)
- RPL10 (ribosomal protein L10)
- RPL23AP32 (ribosomal protein L23a pseudogene 32)
- RRP12 (ribosomal RNA processing 12 homolog)
- SAV1 (salvador family WW domain containing protein 1)
- SEC24A (SEC24 homolog A, COPII component)
- SLC7A1 (solute carrier family 7 member 1)
- SOCS5 (suppressor of cytokine signaling 5)
- SPDEF (SAM pointed domain containing ETS transcription factor)
- SPON2 (spondin 2)
- SPTBN1 (spectrin beta, non-erythrocytic 1)
- SPTLC2 (serine palmitoyltransferase long chain base subunit 2)
- STARD8 (StAR related lipid transfer domain containing 8)
- SUN1 (Sad1 and UNC84 domain containing 1)
- SUV39H2 (SUV39H2 histone lysine methyltransferase)
- SWAP70 (switching B cell complex subunit SWAP70)
- SYDE1 (synapse defective Rho GTPase activating protein 1)
- TBC1D2B (TBC1 domain family member 2B)
- TFAP4 (transcription factor AP-4)
- TGM2 (transglutaminase 2)
- TMEM120B (transmembrane protein 120B)
- TRIM29 (tripartite motif containing 29)
- UTRN (utrophin)
- VEGFA (vascular endothelial growth factor A)
- VPS53 (VPS53 subunit of GARP complex)
- ZFP36L2 (ZFP36 like 2 zinc finger CCCH-type)
- ZNF696 (zinc finger protein 696)
- ZNF747 (zinc finger protein 747)
- ZNF778 (zinc finger protein 778)

Decreased expression (97):
A4GALT, ARHGEF38, ARHGEF6, ARID3A, BMP4, C19orf73, C1QTNF3, C22orf46P, C5AR2, CBX7, CCDC25, CCNO, CDK3, CLCF1, CLDN9, COX6A2, CPLANE2, CTDP1, CTSV, CYP17A1, CYP1A1, CYP26A1, DAPP1, DEAF1, DNAJC28,
DNM1, EFNA1, EMID1, EPHA4, ERN2, EXD3, EXO5, FCHSD2, FILIP1L, FLCN, FPGS, FURIN, GAMT, GINS4, GPR157, HTR1E, HYI, ID3, IER2, IPPK, JMJD4, KCNN4, KMT5A, LARP6, LIG4,
LINC03124, LRRC61, LY6D, LYPD1, MCOLN3, MICAL1, MTNAP1, MYO1F, NDE1, NFKBIL1, NNAT, NSD1, PCDHB3, PLEKHB1, POLL, PRDM1, PRICKLE3, RABL6, RASAL1, RCN1, RIN2, RPL13P5, RPS6KA4, SAA4, SECTM1,
SERPINE2, SGTA, SLC25A23, SLC2A10, SLC6A14, SPACA9, SSTR5, TEP1, TINF2, TMEM121, TMEM212, TONSL, TRIM21, TUBA3C, UNC119, USP20, VASH1, VPS9D1, XAB2, YIF1B, ZDHHC14, ZNF446
